Organism: Homo sapiens
Source: Enrichr library RummaGEO DrugPerturbations 2025
Set type: genes differentially expressed after treatment with a drug or compound
Resource: https://rummageo.com/

Up-regulated or higher (567):
ABCA1, ABCG1, ABLIM3, ABTB1, ACHE, ADAD2, ADGRE1, ADGRG3, ADM, ADORA3, ADTRP, AGXT, AHNAK2, AIF1L, AIM2, AK8, ALDH1A2, ALDH3B2, ALOX5AP, ALS2CL, AMZ1, ANGPT4, ANK1, ANKFN1, ANKRD22,
ANKRD33, ANO1, ANXA1, AOC1, APOC1, APOH, APOL1, APOL3, ARG2, ARHGEF3, ARID5B, ASAP2, ATXN3L, B3GNT7, BEST1, BIRC7, BMERB1, BMP10, BMX, BTG2, C10orf105, C18orf63, C19orf33, C1QA, C22orf42,
C3, C5AR1, C5AR2, C9orf57, CA4, CACNA1H, CACNA2D4, CALHM1, CALHM3, CAMK2A, CAPN5, CARD10, CASS4, CATSPER1, CCDC63, CCL1, CCL13, CCL2, CCL3, CCL3L1, CCL4L2, CCL7, CCL8, CCND1, CCR1,
CD101, CD244, CD248, CD300C, CD300H, CD40, CD52, CD53, CD68, CD79B, CD81, CD82, CD86, CDCP1, CDKN1C, CDKN2B, CDPF1, CDRT4, CFAP99, CFP, CHAMP1, CHST15, CLEC7A, COL16A1, COL6A1,
COL6A3, CPXM1, CREB3L3, CRYBG2, CSF1, CSF2, CSPG4, CSTB, CTAG1B, CTAG2, CTCFL, CTHRC1, CTSW, CXCL2, CXCL6, CXCL8, CXCR3, CXXC1, CYB561, CYP11A1, CYP1B1, CYP4F22, CYTH4, DAPK2, DAZL,
DCAF4L1, DDIT4L, DLC1, DLX3, DMRTA1, DMRTB1, DMRTC1B, DNAH10, DNAH8, DNAJC22, DNMT3L, DOLPP1, DUSP9, DYSF, EDN1, EGR2, EHD3, EMILIN1, EMP1, ENTHD1, EPPK1, ERV3-1, ERVH48-1, EVI2A, EVI2B,
EVPL, FABP4, FAM110B, FAM50B, FBP1, FCER1G, FCER2, FCGR2B, FFAR2, FGD2, FGFR1, FGL1, FHAD1, FMO4, FMR1NB, FOS, FOSL2, FOXI1, FOXL1, FPR1, FSCN1, FSTL4, GADD45G, GAGE1, GAGE12F,
GAGE12G, GAGE12J, GAGE2A, GALM, GALNT12, GALNT18, GALR2, GATA2, GBP2, GCNA, GDF10, GDF15, GDPD2, GGT7, GHRH, GJA1, GJB6, GKN2, GLI2, GLIPR1, GLIS3, GLMN, GPR141, GPR15, GPR17,
GPR18, GPR34, GPR68, GRAP, GRAP2, GRAPL, GZMM, H1-1, H1-6, H2AC1, H2AC4, H2BC1, H2BC4, H3C7, H4C15, HECW2, HLA-DMB, HNRNPLL, HOOK3, HORMAD1, HOXB13, HOXB3, HOXB4, HOXB7, HOXC13,
HOXD10, HOXD11, HOXD13, HR, HRNR, HSD3B7, HSH2D, HTRA3, HTRA4, IER3, IFI16, IFIT2, IFIT3, IFIT5, IFITM1, IGF2BP1, IGSF6, IL10, IL18RAP, IL19, IL1B, IL1R2, IL1RN, IL22RA1, IL23R,
IL2RA, IL7R, INA, INHBB, INPP5J, IPCEF1, IQCN, IQSEC3, ITGAD, ITGAX, ITGB5, ITGB7, ITLN1, JAML, JUP, KCNH2, KHDC1L, KIAA0040, KIR2DL4, KIR2DL5A, KIR2DL5B, KIR2DS5, KIR3DL2, KIR3DS1, KL,
KLF11, KLHDC7B, KLHL29, KLHL30, KLHL4, KRT18, KRT23, KRT3, KRT7, KRT79, KRT80, KRT81, KRT86, KRTAP1-5, KRTAP29-1, L1TD1, LDLRAD2, LGALS3, LGALS3BP, LILRA6, LIN7A, LOXL1, LPAR1, LPAR5, LPAR6,
LPIN3, LRRC25, LTA, LY6K, LY9, LY96, LYPD6B, MAEL, MAFB, MAG, MAGEA1, MAGEA4, MAGEB1, MAGEB2, MAJIN, MAMDC2, MAML2, MARVELD1, MCF2L, MDFI, MEFV, MEIOB, MEIS3, METTL9, MGAM,
MILR1, MLPH, MMP1, MMP13, MMP14, MMP28, MMP8, MMP9, MOGAT3, MPZL3, MRGPRE, MTMR11, MTUS1, MUC12, MUC13, MVP, MYBPH, MYEOV, MYL9, MYO5C, MYOF, NCF1, NCF2, NCR3, NDUFA2,
NES, NEU4, NKAPL, NKX6-3, NLRC4, NR5A2, NRCAM, NRP1, NTSR1, OLFML2A, OLFML3, OPRK1, OR5B21, OR9A2, ORM1, OSBPL11, OTOF, OTOP2, OTP, PADI1, PADI2, PADI4, PAGE1, PAGE2, PAGE2B,
PAGE5, PALM3, PASD1, PAX8, PCARE, PCDHA6, PCDHB16, PCDHGA11, PCDHGA12, PCDHGA2, PCDHGA4, PCDHGB1, PCDHGB5, PCDHGB7, PDCD1, PEG10, PELI1, PHLDA1, PI15, PILRA, PIWIL2, PKP3, PLAC8, PLXNB2, PNLDC1,
PNMA5, PNMA6E, POC1B-GALNT4, PPBP, PPL, PPP1R27, PRAME, PRDM1, PRLH, PRR16, PSORS1C2, PTGER3, PTGFRN, PTGS2, PTK6, PTX4, PYROXD2, RAB34, RAB7B, RARRES2, RASGRP3, RBM47, RCBTB2, REPS2, RET,
REXO2, RGS1, RGS2, RGS3, RHEX, RHOB, RHOXF2, RHOXF2B, RIN2, RIPOR2, RNASE6, RTL3, RTP3, S100A12, S100A14, S100A3, S100A8, S100A9, S100Z, SAMD9, SCARF1, SCEL, SERPINB5, SERPINE1, SERPINF1,
SERPINI1, SGK1, SH2D1B, SHH, SIGLEC9, SLAMF1, SLC12A6, SLC12A8, SLC1A7, SLC26A11, SLC27A3, SLC44A4, SLC6A12, SLC6A20, SLC6A8, SLC9A4, SLFN5, SMPD3, SNCG, SOHLH1, SORCS1, SOS1, SOWAHC, SPMIP11, SPOCD1,
SPRY4, SPSB1, SRC, SSH3, SSX1, SSX2, SSX2B, SSX3, SSX4, SSX4B, ST14, ST3GAL6, STAB1, STC2, STX1A, SULF2, SUSD3, SYNGR3, SYTL3, TACR1, TACSTD2, TAF7L, TAS1R1, TBCEL, TC2N,
TCF15, TCP11, TDRD10, TDRD12, TDRD9, TEX11, TEX13C, TEX13D, TFF3, TG, TGFBI, TGM3, THBS1, TIMP3, TIMP4, TKTL1, TLR1, TLR6, TM4SF19, TMEM150B, TMEM72, TMEM92, TMIE, TMIGD3, TMPRSS11F,
TNF, TNFSF10, TNFSF4, TNNT3, TOGARAM2, TPSAB1, TPSG1, TRAF1, TRANK1, TREML2, TRIB1, TRIM47, TRPA1, TSPAN15, TTC39A, TUBA3D, TUBA3E, TYROBP, UBE2U, UBXN10, UPB1, UPK3A, UTS2, VWA5A, WNT5B,
XCL1, XCL2, XPNPEP2, YAP1, ZAP70, ZFP36, ZFP36L1, ZNF117, ZNF280A, ZNF311, ZNF395, ZNF404, ZNF502, ZNF541, ZNF595, ZNF648, ZNF841

Down-regulated or lower (84):
PHF24, SFTPA2, THAP4, NME1-NME2, REXO4, AQP5, THBS4, CAB39L, MTHFD1L, DNAAF3, DNPH1, SDK1, FASN, SCD, KATNB1, MACROD1, PRKAR1B, LAMP5, KANK4, CHCHD6, CFAP57, PPP1R14A, TTLL1, FAM156A, KYAT1,
WWC1, LEFTY1, PTPRU, PRTG, EFNA3, IGFBP2, H2BC26, SPATC1L, CACNA2D3, PLPPR3, TLN2, ANKRD13B, ADAMTS9, ELANE, IAPP, TNN, ADISSP, NTHL1, UNC5C, EIF4EBP1, CD207, COMMD3-BMI1, SLC27A5, ARK2C, CCDC169-SOHLH2,
SLC2A5, PRRT4, SERPINB10, DERL3, FAHD2B, DDC, TERT, MRM1, PDYN, FAIM2, PPARGC1A, BEX2, TWNK, NTN1, CCDC86, MYC, ASPNAT, MRPS2, PRTN3, DHCR7, TRAP1, WNT10B, CTXN1, PIERCE1, CGNL1,
PPIL6, B4GALT2, GPT2, ELFN1, NOP16, PFAS, TMEM231, CLEC2A, DHODH

Gene list: GSE212330 1 V 3 AZACITIDINE HUMAN
Study: GSE212330
